# GSE218060 5 V 3 DECITABINE HUMAN

Organism: Homo sapiens
Source: Enrichr library RummaGEO DrugPerturbations 2025
Set type: genes differentially expressed after treatment with a drug or compound
Resource: https://rummageo.com/

Up-regulated or higher (126):
ABCA1, ADAMTS3, AKAP12, ALDH1A2, ANKRD34B, ANTXR1, ANXA5, ARHGAP32, ASXL3, ATP6V0A4, BEND4, BEX2, BEX5, BPTF, CABCOCO1, CCNI2, CD40LG, CD59, CDK2AP1, CDKN2A, CDKN2B, CDT1, CENPF, CHPF, CLCA1,
CLDN5, CLIP3, CR2, CRYM, CTCF, CXADR, CYP19A1, DACH1, DHRS11, DQX1, DYNC2H1, ECRG4, EFEMP1, EPAS1, EPHX2, ETV5, FGFR1, G2E3, GGH, GLT1D1, GRK3, H1-1, HOXB4, ID1, IGF1R,
ITGA1, ITM2A, LACC1, LIAT1, LRRC28, MAP3K20, MAP3K21, MED12L, MIMS2, MOCS1, MSL3B, MYCN, MYG1, MYO3A, NDN, NEFL, NETO1, NETO2, NKX3-1, NUDT10, NUDT11, NUP62CL, OR3A1, PAGE5, PAX9,
PCDH10, PDPR, PEX5, PGM2L1, PHF14, PIGX, PLEKHA1, PRAME, PRR11, PRXL2A, PTCRA, PTMS, R3HDM1, RAB27B, RAB38, RASEF, RGS10, RHOU, RIMKLA, RNF182, ROBO1, RTL6, SALL2, SCML2, SEPTIN8,
SIX6, SKAP1, SLC17A9, SLC43A2, SLC7A3, SLFN5, SLIT3, SORBS3, STAT5A, STOX2, SVIP, TAL1, TCEAL5, TCEAL9, THEMIS, TIMP2, TMSB15B, TPBG, TTC3, UCHL1, XCL1, XG, ZNF239, ZNF257, ZNF354C,
ZNF724

Down-regulated or lower (81):
- ABCD2 (ATP binding cassette subfamily D member 2)
- ACTBL2 (actin beta like 2)
- ADD3 (adducin 3)
- ADGRG7 (adhesion G protein-coupled receptor G7)
- ANK1 (ankyrin 1)
- ANKRD44 (ankyrin repeat domain 44)
- ANTXR2 (ANTXR cell adhesion molecule 2)
- ARAP2 (ArfGAP with RhoGAP domain, ankyrin repeat and PH domain 2)
- ARHGEF11 (Rho guanine nucleotide exchange factor 11)
- ARK2C (arkadia (RNF111) C-terminal like ring finger ubiquitin ligase 2C)
- ATP10D (ATPase phospholipid transporting 10D (putative))
- ATP2B4 (ATPase plasma membrane Ca2+ transporting 4)
- B2M (beta-2-microglobulin)
- BNC2 (basonuclin zinc finger protein 2)
- CCL13 (C-C motif chemokine ligand 13)
- CCR7 (C-C motif chemokine receptor 7)
- CD2 (CD2 molecule)
- CD226 (CD226 molecule)
- CD244 (CD244 molecule)
- CD70 (CD70 molecule)
- CD79B (CD79b molecule)
- CHRNA6 (cholinergic receptor nicotinic alpha 6 subunit)
- CLIC1 (CLIC family member 1)
- DHX34 (DExH-box helicase 34)
- DIP2C (DIP2 acetate--CoA ligase C (putative))
- DUSP9 (dual specificity phosphatase 9)
- ELL2 (elongation factor for RNA polymerase II 2)
- EMB (embigin)
- FAM107B (family with sequence similarity 107 member B)
- FGF9 (fibroblast growth factor 9)
- FRMPD2 (FERM and PDZ domain containing 2)
- GBP2 (guanylate binding protein 2)
- GBP4 (guanylate binding protein 4)
- GLRX (glutaredoxin)
- GOLGA8J (golgin A8 family member J)
- GOLIM4 (golgi integral membrane protein 4)
- GP5 (glycoprotein V platelet)
- HOXC4 (homeobox C4)
- INPP4B (inositol polyphosphate-4-phosphatase type II B)
- ITGAM (integrin subunit alpha M)
- JCHAIN (joining chain of multimeric IgA and IgM)
- LCA5 (lebercilin LCA5)
- LFNG (LFNG O-fucosylpeptide 3-beta-N-acetylglucosaminyltransferase)
- LPAR6 (lysophosphatidic acid receptor 6)
- MSRB3 (methionine sulfoxide reductase B3)
- NDFIP2 (Nedd4 family interacting protein 2)
- NDUFB2 (NADH:ubiquinone oxidoreductase subunit B2)
- NEDD9 (neural precursor cell expressed, developmentally down-regulated 9)
- NKG7 (natural killer cell granule protein 7)
- NSD2 (nuclear receptor binding SET domain protein 2)
- NUAK1 (NUAK family kinase 1)
- PABPC4L (poly(A) binding protein cytoplasmic 4 like)
- PDGFRA (platelet derived growth factor receptor alpha)
- PKP1 (plakophilin 1)
- PLXNB2 (plexin B2)
- PMAIP1 (phorbol-12-myristate-13-acetate-induced protein 1)
- PON2 (paraoxonase 2)
- PRR5L (proline rich 5 like)
- PTPN14 (protein tyrosine phosphatase non-receptor type 14)
- PTPN20 (protein tyrosine phosphatase non-receptor type 20)
- PTPN4 (protein tyrosine phosphatase non-receptor type 4)
- RAPGEF5 (Rap guanine nucleotide exchange factor 5)
- REEP5 (receptor accessory protein 5)
- RSAD2 (radical S-adenosyl methionine domain containing 2)
- S100A4 (S100 calcium binding protein A4)
- S100A6 (S100 calcium binding protein A6)
- SESN1 (sestrin 1)
- SH3BP2 (SH3 domain binding protein 2)
- SMAD5 (SMAD family member 5)
- SP100 (SP100 nuclear body protein)
- SRGN (serglycin)
- SUPT20HL2 (SUPT20H like 2)
- TFEC (transcription factor EC)
- TLX3 (T cell leukemia homeobox 3)
- TRAF3IP2 (TRAF3 interacting protein 2)
- TSPO (translocator protein)
- UGP2 (UDP-glucose pyrophosphorylase 2)
- USP15 (ubiquitin specific peptidase 15)
- WDR26 (WD repeat domain 26)
- WFIKKN2 (WAP, follistatin/kazal, immunoglobulin, kunitz and netrin domain containing 2)
- ZMAT3 (zinc finger matrin-type 3)

Study: GSE218060
